Gene list: CPC009 A549 6H-BRD-A75301702-10.0
Species: Homo sapiens
Database: Enrichr library LINCS L1000 Chem Pert
Set type: genes differentially expressed after treatment with a drug or compound
Resource: https://clue.io/

Up-regulated or higher (63):
- SLC38A7 (solute carrier family 38 member 7)
- SNAPC3 (small nuclear RNA activating complex polypeptide 3)
- ARHGAP28 (Rho GTPase activating protein 28)
- CA12 (carbonic anhydrase 12)
- GRID2 (glutamate ionotropic receptor delta type subunit 2)
- HTR3A (5-hydroxytryptamine receptor 3A)
- POP5 (POP5 ribonuclease P/MRP subunit)
- SIKE1 (suppressor of IKBKE 1)
- ASMT (acetylserotonin O-methyltransferase)
- C2CD5 (C2 calcium dependent domain containing 5)
- ADH5 (alcohol dehydrogenase 5 (class III), chi polypeptide)
- C6orf62 (chromosome 6 open reading frame 62)
- PODXL (podocalyxin like)
- IL13RA1 (interleukin 13 receptor subunit alpha 1)
- CCL25 (C-C motif chemokine ligand 25)
- NALF2 (NALCN channel auxiliary factor 2)
- SLC30A10 (solute carrier family 30 member 10)
- C1D (C1D nuclear receptor corepressor)
- LSM14A (LSM14A mRNA processing body assembly factor)
- DHX9 (DExH-box helicase 9)
- CDHR1 (cadherin related family member 1)
- CASP10 (caspase 10)
- PLXNA1 (plexin A1)
- CEP76 (centrosomal protein 76)
- ERLIN1 (ER lipid raft associated 1)
- KIAA0753 (KIAA0753)
- CBLL1 (Cbl proto-oncogene like 1)
- IGHA1 (immunoglobulin heavy constant alpha 1)
- MNAT1 (MNAT1 component of CDK activating kinase)
- SSTR3 (somatostatin receptor 3)
- AMACR (alpha-methylacyl-CoA racemase)
- RFX1 (regulatory factor X1)
- C5 (complement C5)
- SERPINB3 (serpin family B member 3)
- HTR2C (5-hydroxytryptamine receptor 2C)
- PLXDC1 (plexin domain containing 1)
- MAIP1 (matrix AAA peptidase interacting protein 1)
- SLC38A6 (solute carrier family 38 member 6)
- STK10 (serine/threonine kinase 10)
- SLC22A1 (solute carrier family 22 member 1)
- GBE1 (1,4-alpha-glucan branching enzyme 1)
- ATP6V0C (ATPase H+ transporting V0 subunit c)
- CDK4 (cyclin dependent kinase 4)
- ASRGL1 (asparaginase and isoaspartyl peptidase 1)
- MACROH2A1 (macroH2A.1 histone)
- NOTCH1 (notch receptor 1)
- CPD (carboxypeptidase D)
- SQLE (squalene epoxidase)
- SLC3A2 (solute carrier family 3 member 2)
- POLR3F (RNA polymerase III subunit F)
- PROS1 (protein S)
- SRC (SRC proto-oncogene, non-receptor tyrosine kinase)
- SSBP2 (single stranded DNA binding protein 2)
- SPPL2B (signal peptide peptidase like 2B)
- PGGHG (protein-glucosylgalactosylhydroxylysine glucosidase)
- PTK2B (protein tyrosine kinase 2 beta)
- LMO4 (LIM domain only 4)
- SNCA (synuclein alpha)
- SRGN (serglycin)
- NPM1 (nucleophosmin 1)
- RPL31 (ribosomal protein L31)
- KLK3 (kallikrein related peptidase 3)
- CD33 (CD33 molecule)

Down-regulated or lower (28):
- CD8A (CD8 subunit alpha)
- KRT5 (keratin 5)
- KCND3 (potassium voltage-gated channel subfamily D member 3)
- KLF9 (KLF transcription factor 9)
- CD84 (CD84 molecule)
- PAPPA2 (pappalysin 2)
- LHCGR (luteinizing hormone/choriogonadotropin receptor)
- APOA1 (apolipoprotein A1)
- PTMA (prothymosin alpha)
- TBC1D1 (TBC1 domain family member 1)
- HADHA (hydroxyacyl-CoA dehydrogenase trifunctional multienzyme complex subunit alpha)
- BTD (biotinidase)
- IRF5 (interferon regulatory factor 5)
- CLEC1B (C-type lectin domain family 1 member B)
- CYLD (CYLD lysine 63 deubiquitinase)
- CALU (calumenin)
- AHCYL2 (adenosylhomocysteinase like 2)
- ADCY2 (adenylate cyclase 2)
- AURKA (aurora kinase A)
- NOX4 (NADPH oxidase 4)
- CTNNAL1 (catenin alpha like 1)
- ALDOA (aldolase, fructose-bisphosphate A)
- CD86 (CD86 molecule)
- NR4A2 (nuclear receptor subfamily 4 group A member 2)
- BDH2 (3-hydroxybutyrate dehydrogenase 2)
- ATP6V0A1 (ATPase H+ transporting V0 subunit a1)
- WASF3 (WASP family member 3)
- XBP1 (X-box binding protein 1)
